CPC002 PC3 24H-lamotrigine-10.0
Homo sapiens, Enrichr library LINCS L1000 Chem Pert

Set type: genes differentially expressed after treatment with a drug or compound
Resource: https://clue.io/

Up-regulated or higher (5):
ZNF83, SMYD3, BUB1, ATP9B, ZFP36

Down-regulated or lower (22):
NPAS2, DDX3X, TAF6, CCHCR1, GRB10, GATA3, ACTL8, DLGAP4, BTBD7, CLU, DENR, COPZ1, XRCC4, MIA2, CCL5, FYN, CEP68, CTSE, H3C8, EHMT1, ENSA, CDC14B
